Organism: Homo sapiens
Source: Enrichr library LINCS L1000 Chem Pert
Set type: genes differentially expressed after treatment with a drug or compound
Resource: https://clue.io/

Up-regulated or higher (75):
- ACAA2 (acetyl-CoA acyltransferase 2)
- ADCY9 (adenylate cyclase 9)
- ADGRE5 (adhesion G protein-coupled receptor E5)
- ADH5 (alcohol dehydrogenase 5 (class III), chi polypeptide)
- AFF1 (ALF transcription elongation factor 1)
- AKR1C2 (aldo-keto reductase family 1 member C2)
- ALMS1 (ALMS1 centrosome and basal body associated protein)
- ALOX5AP (arachidonate 5-lipoxygenase activating protein)
- AMELY (amelogenin Y-linked)
- APEH (acylaminoacyl-peptide hydrolase)
- ARHGAP11A (Rho GTPase activating protein 11A)
- ARHGAP35 (Rho GTPase activating protein 35)
- ARID5B (AT-rich interaction domain 5B)
- ASAP3 (ArfGAP with SH3 domain, ankyrin repeat and PH domain 3)
- ASMT (acetylserotonin O-methyltransferase)
- ATAD2 (ATPase family AAA domain containing 2)
- ATP2B1 (ATPase plasma membrane Ca2+ transporting 1)
- ATP6V0E1 (ATPase H+ transporting V0 subunit e1)
- ATP9A (ATPase phospholipid transporting 9A)
- CAMK2B (calcium/calmodulin dependent protein kinase II beta)
- CEP68 (centrosomal protein 68)
- CLASP2 (cytoplasmic linker associated protein 2)
- CLEC4A (C-type lectin domain family 4 member A)
- CLU (clusterin)
- CNOT6 (CCR4-NOT transcription complex subunit 6)
- CNPPD1 (cyclin Pas1/PHO80 domain containing 1)
- COPZ1 (coat protein complex I subunit zeta 1)
- CRIPT (CXXC repeat containing interactor of PDZ3 domain)
- CRLF1 (cytokine receptor like factor 1)
- CTTN (cortactin)
- CUL5 (cullin 5)
- DDX17 (DEAD-box helicase 17)
- EAF2 (ELL associated factor 2)
- EBP (EBP cholestenol delta-isomerase)
- EDA2R (ectodysplasin A2 receptor)
- EI24 (EI24 autophagy associated transmembrane protein)
- ELP4 (elongator acetyltransferase complex subunit 4)
- ENSA (endosulfine alpha)
- EPOR (erythropoietin receptor)
- ETV2 (ETS variant transcription factor 2)
- FBXO9 (F-box protein 9)
- FRS2 (fibroblast growth factor receptor substrate 2)
- GABBR2 (gamma-aminobutyric acid type B receptor subunit 2)
- GGCX (gamma-glutamyl carboxylase)
- H2BC8 (H2B clustered histone 8)
- HDGFL3 (HDGF like 3)
- HTR5A (5-hydroxytryptamine receptor 5A)
- INE1 (inactivation escape 1)
- ITGA8 (integrin subunit alpha 8)
- ITGB5 (integrin subunit beta 5)
- KAZALD1 (Kazal type serine peptidase inhibitor domain 1)
- KLHL26 (kelch like family member 26)
- LHCGR (luteinizing hormone/choriogonadotropin receptor)
- LINC01565 (long independently transcribed non-coding RNA 1565)
- LMO4 (LIM domain only 4)
- LSM14A (LSM14A mRNA processing body assembly factor)
- MARS1 (methionyl-tRNA synthetase 1)
- MIA2 (MIA SH3 domain ER export factor 2)
- NPEPL1 (aminopeptidase like 1)
- NPHP4 (nephrocystin 4)
- NPRL2 (NPR2 like, GATOR1 complex subunit)
- NVL (nuclear VCP like)
- PKLR (pyruvate kinase L/R)
- PLPBP (pyridoxal phosphate binding protein)
- PNP (purine nucleoside phosphorylase)
- PTGES (prostaglandin E synthase)
- REEP4 (receptor accessory protein 4)
- RPA1 (replication protein A1)
- RPAIN (RPA interacting protein)
- RREB1 (ras responsive element binding protein 1)
- RTN3 (reticulon 3)
- TAF4 (TATA-box binding protein associated factor 4)
- WNT7A (Wnt family member 7A)
- WSB2 (WD repeat and SOCS box containing 2)
- ZNF821 (zinc finger protein 821)

Down-regulated or lower (42):
AIMP2 ANAPC5 AOAH APBB2 ARHGDIB ASB1 ATP5MJ ATP6V0C ATP6V1D B3GALT1 BNC2 CCL13 CD86 CDK5R1 CDKL5 CIB2 CRB1 DAXX DEFB1 DEGS1 DFFA DHRS11 DHX29 DNAH9 DNPH1
DYRK1B EGFR FEZ2 FKBP4 GFI1B IFNA2 ITGB3BP LAGE3 MAPK13 MROH9 MYL9 OXCT1 PPID PSME2 TFDP1 TIMM17B TRAM2

Gene set: CPC014 MCF7 24H-r3904-10.0
